Organism: Homo sapiens
Source: Harmonizome dataset Tahoe Therapeutics Tahoe 100M Perturbation Atlas
Set type: drug perturbation
Association: gene-drug perturbation associations by differential expression of gene following drug perturbation
Measurement: gene expression by RNA-seq

Increased expression (100):
LDHA, HSP90AB1, HSP90B1, PLEC, HSP90AA1, CALM1, RPL3, HNRNPA2B1, ASPH, FAT1, ERRFI1, DSPP, HNRNPH1, DNAJA1, TPM3, ENO1, HSPA8, DYNC1H1, KRT18, MT2A, TPM4, RPS12, SEL1L, PDIA4, INTS6,
FLNA, RPL13A, DNAJC3, HYOU1, BZW1, PPP1R15A, TMSB4X, HIVEP2, LOC112694756, RPS18, KLF5, ARHGDIA, H1-4, SNRNP200, LURAP1L, LMO7, TUBB4B, SUPT5H, NPM1, CDK5RAP3, RPL37A, NQO1, EEF1B2, TPI1, CDC37,
SPTBN1, TMF1, MCFD2, GOLGA2, MYH9, DDX3X, PRDX1, GOLGA3, SRRM2, SEC24D, TRIP11, MYOF, HLA-E, CRIM1, MCL1, AP3D1, BNIP3, HDLBP, CSNK1G3, VIM, EEF2, ACADVL, OCIAD2, TBX3, FN1,
AP2M1, EIF4G1, SLC16A1, RAN, UBB, AHSA1, EIF5, NAP1L1, CAPRIN2, BNIP3L, ACBD3, IGFBP3, DST, PRR5L, EIF2S1, AHNAK2, FTL, ZNF800, IFIT3, RRM2, RO60, ATL3, CLDN12, RSRP1, NUCB2

Decreased expression (100):
- GAPDH (glyceraldehyde-3-phosphate dehydrogenase)
- PTMA (prothymosin alpha)
- TMSB10 (thymosin beta 10)
- MUC6 (mucin 6, oligomeric mucus/gel-forming (gene/pseudogene))
- NPSR1 (neuropeptide S receptor 1)
- RPS6 (ribosomal protein S6)
- MUC5AC (mucin 5AC, oligomeric mucus/gel-forming)
- PABPC1 (poly(A) binding protein cytoplasmic 1)
- FTH1 (ferritin heavy chain 1)
- GPHN (gephyrin)
- ACTG1 (actin gamma 1)
- CD55 (CD55 molecule (Cromer blood group))
- SLC7A11 (solute carrier family 7 member 11)
- TXNIP (thioredoxin interacting protein)
- RPL34 (ribosomal protein L34)
- RPS23 (ribosomal protein S23)
- NALF1 (NALCN channel auxiliary factor 1)
- ANXA2 (annexin A2)
- GREB1L (GREB1 like retinoic acid receptor coactivator)
- RPLP1 (ribosomal protein lateral stalk subunit P1)
- RPL8 (ribosomal protein L8)
- ACTN4 (actinin alpha 4)
- ANTXR2 (ANTXR cell adhesion molecule 2)
- ATP1B1 (ATPase Na+/K+ transporting subunit beta 1)
- TNS4 (tensin 4)
- S100A6 (S100 calcium binding protein A6)
- P4HA1 (prolyl 4-hydroxylase subunit alpha 1)
- FLNB (filamin B)
- SLC12A2 (solute carrier family 12 member 2)
- NDRG1 (N-myc downstream regulated 1)
- ITGA6 (integrin subunit alpha 6)
- PPARG (peroxisome proliferator activated receptor gamma)
- PARD3 (par-3 family cell polarity regulator)
- MUC5B (mucin 5B, oligomeric mucus/gel-forming)
- NCOR1 (nuclear receptor corepressor 1)
- CALB1 (calbindin 1)
- SBF2 (SET binding factor 2)
- PHLDA1 (pleckstrin homology like domain family A member 1)
- ONECUT3 (one cut homeobox 3)
- ALCAM (activated leukocyte cell adhesion molecule)
- EZR (ezrin)
- MYO1E (myosin IE)
- HSPA5 (heat shock protein family A (Hsp70) member 5)
- LOC102724023 (glutamine amidotransferase class 1 domain containing 3B)
- PRSS3 (serine protease 3)
- S100A9 (S100 calcium binding protein A9)
- RPS21 (ribosomal protein S21)
- GMDS (GDP-mannose 4,6-dehydratase)
- RPS8 (ribosomal protein S8)
- S100A10 (S100 calcium binding protein A10)
- AGAP1 (ArfGAP with GTPase domain, ankyrin repeat and PH domain 1)
- ABHD2 (abhydrolase domain containing 2, acylglycerol lipase)
- RPL32 (ribosomal protein L32)
- MED13L (mediator complex subunit 13L)
- PNISR (PNN interacting serine and arginine rich protein)
- HMGA1 (high mobility group AT-hook 1)
- ANKRD11 (ankyrin repeat domain 11)
- BAIAP2L1 (BAR/IMD domain containing adaptor protein 2 like 1)
- SCD (stearoyl-CoA desaturase)
- PIGR (polymeric immunoglobulin receptor)
- GOLGA4 (golgin A4)
- KMT2E (lysine methyltransferase 2E (inactive))
- PFN1 (profilin 1)
- JMJD1C (jumonji domain containing 1C)
- POTEF (POTE ankyrin domain family member F)
- FOXP1 (forkhead box P1)
- RREB1 (ras responsive element binding protein 1)
- VEGFA (vascular endothelial growth factor A)
- SETD5 (SET domain containing 5)
- GRIN2B (glutamate ionotropic receptor NMDA type subunit 2B)
- ITPR2 (inositol 1,4,5-trisphosphate receptor type 2)
- RBPJ (recombination signal binding protein for immunoglobulin kappa J region)
- RPS11 (ribosomal protein S11)
- RPL5 (ribosomal protein L5)
- ZNF292 (zinc finger protein 292)
- FOXO1 (forkhead box O1)
- RBM39 (RNA binding motif protein 39)
- CBX3 (chromobox 3)
- PTPRK (protein tyrosine phosphatase receptor type K)
- RNF43 (ring finger protein 43)
- PTPRR (protein tyrosine phosphatase receptor type R)
- NFIA (nuclear factor I A)
- UBE2R2 (ubiquitin conjugating enzyme E2 R2)
- KRT8 (keratin 8)
- KDM4C (lysine demethylase 4C)
- LGALS3 (galectin 3)
- SMYD3 (SET and MYND domain containing 3)
- MUC17 (mucin 17, cell surface associated)
- CD46 (CD46 molecule)
- ESYT2 (extended synaptotagmin 2)
- MAP4 (microtubule associated protein 4)
- HSPD1 (heat shock protein family D (Hsp60) member 1)
- LRBA (LPS responsive beige-like anchor protein)
- LUC7L3 (LUC7 like 3 pre-mRNA splicing factor)
- PPP2R2A (protein phosphatase 2 regulatory subunit Balpha)
- FNBP1L (formin binding protein 1 like)
- RHPN2 (rhophilin Rho GTPase binding protein 2)
- ITGB4 (integrin subunit beta 4)
- EPCAM (epithelial cell adhesion molecule)
- LPP (LIM domain containing preferred translocation partner in lipoma)

Set: AZD2858_LS 180
AZD2858 perturbation in LS 180 cell line (Tahoe Therapeutics)
